CPC006 RMUGS 6H-BRD-K28907958-11.1
Homo sapiens, Enrichr library LINCS L1000 Chem Pert

Set type: genes differentially expressed after treatment with a drug or compound
Resource: https://clue.io/

Up-regulated or higher (80):
AASS, AGO2, AKR1C3, AMDHD2, ANXA11, AQP1, ARHGAP33, ARHGAP35, ARID5B, ATP11A, ATP5F1D, ATXN10, AURKA, BMP15, BNIP3, C11orf71, C6orf62, CACNA1G, CAPN10, CARMIL1, CCDC59, CCKBR, CDH3, CETN1, CLDN7,
COPZ2, CYTH1, DHRS7, DR1, DTNA, EN1, FZD3, GP2, GPR107, GTF2H2B, HADHA, HAVCR1, HMOX1, HNF4G, HNRNPL, HOMER2, HTR5A, HUNK, IPO7, ITGA2B, ITGA5, ITGA6, JPT2, L1CAM, LAMA2,
LAMB4, LAP3, MBNL1, MVB12B, NENF, NOX4, NPM1, OGFRL1, OPRM1, PAGR1, PHKB, PPIA, PRCP, PSMB5, RGS10, RRP1B, SH3BP5, SHTN1, SLC26A1, SMNDC1, SOX11, SYK, TCP10L3, TES, TMT1A,
UBQLN2, XBP1, ZNF839, ZNF84, ZNRF4

Down-regulated or lower (32):
BLNK, RNMT, DUSP3, DENR, COL8A1, FUBP1, HESX1, ALDH4A1, GRK3, CTNND1, CHIC2, DHX29, ATXN7L1, ASB1, GNAQ, ERG28, FAM222B, LSR, CES3, BLOC1S1, CDH2, ASPN, CTSE, DDX19A, CNTLN,
ARPC2, ENOX2, DAXX, TMEM258, FKBP1A, STAT5B, HHEX
